Organism: Homo sapiens
Source: KnockTF
Method: differential expression after knockdown or knockout of a transcription factor or cofactor; direction is not given

Most changed genes, in the source's order (500):
ACTC1, TRIM6-TRIM34, EYS, NPPB, APOLD1, PLA2G4B, ETS1, CHI3L1, NHLRC4, GPAT2, SGK2, ZNF860, PARD6A, NFIX, MYO1F, GIPR, ACTA1, RASGEF1B, RNF112, TREX2, PALM2AKAP2, YJEFN3, S100A9, NOG, DNAH12,
RBP5, IFI27, IFIT2, GPRIN3, SAMD12, RGS16, COL12A1, ADAMTS20, SERPINA7, BTBD8, SCHIP1, SAA4, PIH1D2, LEKR1, ARHGAP24, NALF1, NEK7, FBXO16, CALCR, FAR1, ZNF441, PDK4, TRIB2, CCDC117, ARHGDIG,
GRAMD1B, KRTAP19-5, RRH, GAL3ST4, NUDT13, BCO2, CYRIA, GABARAPL1, C3P1, PER3, GFOD1, POU2AF2, KLF14, ZNF396, NUDT4, ZNF264, LAMB4, DCLK2, FSIP2, LIMS2, VXN, ZNF701, APOC4, HPD, SLCO1B3,
DLX1, TSPYL3, NAA50, SLC16A7, DISP3, LYPD1, ACSM1, ITGA10, SNPH, ZNF709, LINC02901, SCN11A, CSDC2, ACTBL2, SYCE2, TNFRSF9, CLCNKB, CDH15, CYP2C9, C4BPA, XIRP2, RDH12, H3C3, ZNF568, FER1L4,
HEPACAM2, LSM12, GHR, STK31, TRAPPC5, ITIH1, CFHR5, PLP2, PTGES, CFHR1, SDR42E1, DUSP3, ZSCAN12P1, NLRP7, MYL7, MAFF, TAL1, CFAP184, IL11, SSTR1, TSIX, SCARNA13, KCNN4, CACNA1B, PCDHA7,
LMOD2, BMP8A, HERC5, SLC17A8, SERPINA11, TCEANC, ETV2, SNORA71B, SLIT1, GAS1, CCNO, DHRS4L1, DACT1, TMEM74, OR2A7, ACTG2, H4C12, PCDHGB2, ATP8B5P, CASQ1, KRTAP20-2, PFN4, GMFG, CNN1, GLIPR2,
SLC6A6, ZNF628, MBLAC1, KRT17, MMP24, BCL2L2, LCTL, UST, ZNF17, MEX3C, ABCA5, FLACC1, NHLH1, H4C5, SYT2, AGFG1, DUSP13B, CLDN6, LPGAT1, ENAM, SLC10A5, FCER1G, MDM4, SEC16B, C6orf163,
HAS3, SAMD9, HTR1B, H4C4, MARCO, MSR1, FBN3, TGOLN2, MYRF-AS1, CARMIL3, TSPAN10, LAYN, GABRA3, ABCA8, CISH, HSP90AA4P, ACOT12, CXCL17, GRM1, ERC2, RPS6KA5, DLGAP3, FFAR2, SCML1, KBTBD8,
ATP1A2, HSD17B13, MYLK2, GREM2, SELL, PSTPIP2, MT1H, TEX15, LY75-CD302, TAGLN, HJV, KAT2B, SLC16A6, ITGA2, TMOD2, DPY19L2P2, IGFBP5, ANKRD36B, NOX1, CPA4, ATXN3, ORM1, AQP3, GK, UGT2A3,
ERAP2, CYP7B1, PAX9, TRIM40, HAMP, MRFAP1, OSBP2, PNPLA7, GOLGA8IP, TBPL2, VCX3B, CATSPER3, KCNH7, AXL, CDK15, ADCY1, KHDC1L, TMEM63C, TMEM121B, MAGEA9, TOMM20L, NMUR1, GRHL3, SPATA21, SLC6A14,
CACNG4, LRRC8C-DT, PLAAT4, SCN7A, TGFB1I1, TBX15, SLC15A1, MINDY4, TUB, GNG7, FOXP2, TGFBR3, ISM2, GTF2H3, ROBO2, FOXQ1, NAT2, ROPN1L, AQP6, CEBPE, ZNF540, DDIT4L, GRM8, DAO, CYP1A2,
CAMK2B, SMPX, ZNF890P, TMOD4, MYO15B, ECM1, QRICH2, UPK1A, SPEG, SLC25A21, CDH7, GPR162, OSTN, H2AC17, APOBEC3G, HEYL, CES1, H2BC18, STAG3, MOGAT3, SLC22A15, ZNF570, ZNF615, SNX10, FAT4,
SLC22A10, FRS2, KRT23, IL4R, SOX18, MAGEA8, WTIP, IL17B, PAQR5, ZKSCAN1, SLC2A3, PITX3, ULBP1, PRH1, RAPGEF3, PDX1, PTCH2, CD22, CCL27, LRP2BP, FGF12, CCN1, ZNF439, PRKAA2, CRLF1,
NCF2, MANEA, CKAP2L, TSNAX, IDI2-AS1, TEX9, UBE2Q2P1, ITGB3, PRICKLE1, FAM47E, C11orf71, COTL1, NR3C1, SQOR, COL24A1, CEP290, ENPP3, CENPE, INPP1, S100A1, TNNC1, SPIN1, GDF9, MTMR7, NEK5,
FOXF2, RASIP1, GRIA2, PLEKHB1, NR1H4, HABP2, HCN4, CHAC1, NUP62CL, CCR6, PPP1R12B, H4C11, RENBP, ABCA10, LRFN4, CPNE5, DNAI4, ZBTB43, IDE, VPS35L, ANKS4B, NRTN, TLE6, BCL2L14, HLF,
ATP5MF-PTCD1, ENTPD1, ZNF423, APC2, ZNF546, PLAAT2, SULT1E1, MNS1, ZNF75D, ANKRD44, TMEM54, AKR1D1, THBS3, UCN2, CCDC198, ABLIM3, KIF20B, ZNF664, CCN6, PCDH1, FOLR1, CCDC74A, SYN1, CDK8, CDRT4,
ORM2, FLNC, HLX, RFX7, PABPC4L, NAT8, SLC1A5, PCDHA3, TERF2IP, TRIM32, USH2A, FMO4, GPRC5A, CARD16, RHBG, EGOT, TPTE2P2, C1orf210, IFT57, PRDM13, GRIP1, MAGEA9B, RHBDL3, ZCWPW2, CLBA1,
COL11A2, DUSP2, TMEM59L, ALG1L2, SELPLG, NHS, CITED1, HIC1, MIOX, IMPG2, FOXD4L4, RPSAP52, EEF1DP3, CA4, OCA2, OR2AE1, C5orf47, GNA14, TUSC3, CGB7, SLC10A1, MBOAT2, SPATA6, BST2, RIF1,
ASPM, SLC7A7, INSC, FLJ42393, ATP6V1G2, PHACTR1, FSCN3, SLC35F2, C1orf105, PLB1, CYP2E1, ANKRD34A, GRIN1, TRIM73, VGF, SNORA53, HHIPL2, SCARNA9, ANKRD24, AQP7, CPO, P2RY1, CYP11A1, EID3, ZIC2,
TAS2R4, S1PR1, SAMD10, SLC1A7, RLIM, CD38, GGT5, SYNC, PCDHGB3, FBXL13, SLC2A2, CFAP263, KIF17, HOXA11, HPSE2, SLFN5, ANKRD1, ZHX1, ZNF283, LIG4, GABRE, AKAP5, MAGEF1, HNF4A, USP38

Perturbed factor: E2F6 (DataSet_03_412)
